Organism: Homo sapiens
Source: Harmonizome dataset NIBR DRUG-seq U2OS MoA Box Gene Expression Profiles
Set type: drug perturbation
Association: gene-drug perturbation associations by differential expression of gene following drug perturbation
Measurement: gene expression by RNA-seq

Increased expression (33):
- RPS14 (ribosomal protein S14)
- S100A6 (S100 calcium binding protein A6)
- RPS27 (ribosomal protein S27)
- RPL38 (ribosomal protein L38)
- RPL35A (ribosomal protein L35a)
- RPL37A (ribosomal protein L37a)
- ROMO1 (reactive oxygen species modulator 1)
- UBC (ubiquitin C)
- FAU (FAU ubiquitin like and ribosomal protein S30 fusion)
- RPLP2 (ribosomal protein lateral stalk subunit P2)
- MYL12B (myosin light chain 12B)
- PRAP1 (proline rich acidic protein 1)
- ATOX1 (antioxidant 1 copper chaperone)
- MT1E (metallothionein 1E)
- COX8A (cytochrome c oxidase subunit 8A)
- RPS15 (ribosomal protein S15)
- UQCR11 (ubiquinol-cytochrome c reductase, complex III subunit XI)
- PSMB6 (proteasome 20S subunit beta 6)
- BLVRB (biliverdin reductase B)
- PYCR1 (pyrroline-5-carboxylate reductase 1)
- MLF2 (myeloid leukemia factor 2)
- COX6B1 (cytochrome c oxidase subunit 6B1)
- GSTP1 (glutathione S-transferase pi 1)
- RPL31 (ribosomal protein L31)
- RPS16 (ribosomal protein S16)
- NDUFA3 (NADH:ubiquinone oxidoreductase subunit A3)
- RPL18A (ribosomal protein L18a)
- RBX1 (ring-box 1)
- SNRPB (small nuclear ribonucleoprotein polypeptides B and B1)
- RPS19 (ribosomal protein S19)
- THOC6 (THO complex subunit 6)
- SNRPD2 (small nuclear ribonucleoprotein D2 polypeptide)
- NDUFB4 (NADH:ubiquinone oxidoreductase subunit B4)

Decreased expression (11):
- MCM3 (minichromosome maintenance complex component 3)
- DHRS2 (dehydrogenase/reductase 2)
- PKM (pyruvate kinase M1/2)
- COL12A1 (collagen type XII alpha 1 chain)
- RRM2 (ribonucleotide reductase regulatory subunit M2)
- VAPA (VAMP associated protein A)
- PPM1G (protein phosphatase, Mg2+/Mn2+ dependent 1G)
- RPL4 (ribosomal protein L4)
- JTB (jumping translocation breakpoint)
- MRGBP (MRG domain binding protein)
- RXYLT1 (ribitol xylosyltransferase 1)

Gene list: AD-42-OW73_0.1uM
Dose=0.1uM, SB 415286 targeting GSK3A, GSK3B (Novartis, 4210951)
Link: https://pubchem.ncbi.nlm.nih.gov/compound/4210951
